Gene set: OR52B2 knockdown 96h A549
Species: Homo sapiens
Database: Enrichr library L1000 Kinase and GPCR Perturbations
Set type: genes differentially expressed after knockdown, knockout, mutation or overexpression of the named gene
Resource: https://clue.io/

Up-regulated or higher (300):
IGLV6-57, FBXW10B, MLL4, CSF3, LAMTOR2, RPS6, CCDC57, TPO, PSORS1C1, LTB4R2, CACNB1, NCAPH2, ZNF711, U2AF1, ZBTB22, CAD, MYL2, PAFAH2, RPL23AP32, CAMKV, HRC, CCNB1, AASS, CACNA1S, OBSCN,
PCDHB17P, TCFL5, SPART, TRMU, ITPKA, LBX1, MFNG, FLJ11710, NGLY1, STN1, GGA3, PRDM8, SHH, DGCR5, H4C13, ZNF217, KIF22, MAPK8IP2, STRN4, HOXD12, ADRA1D, GGA2, UBTD1, POLG, TONSL,
TBC1D2B, PCDHA10, FLJ13224, SSH3, C19orf73, TUB, NRAS, TAF1, TP53BP2, BTK, TSSK1B, RUNX2, POU3F1, S100A1, TRAP1, CHML, PCDHGA1, RPL13A, HHIPL2, PRKCG, TTYH1, N4BP2L2, RRP8, PARP6, DHX58,
HAND2, ZSCAN5A, DAXX, TXNRD1, MYH15, APOL6, C2orf42, LOC100130741, SHBG, TXNRD2, HYDIN, MYOZ3, PAPOLA, LRRC36, TMEM106B, TPM1, KDM6B, STMN3, ZNF442, FAM8A1, POP7, EPS8L1, GRM5, DHODH, OR2S2,
C14ORF56, HRH2, SIRT4, GFOD2, NOP16, SSTR3, ATAT1, PDX1, EPX, RNASEH2B, SLC38A3, JUNB, PWP2, PREB, ZNF79, SIX5, ZBTB1, KCNJ5, CCDC40, ABL1, NAA80, TFPI, HPS6, SIGLEC8, TRDN,
SMAD4, RPS3A, SNHG3, GPR137, CRACDL, PKD2L2, ZNF446, SYT12, NMNAT2, PCBD1, H2AC4, SLC2A9, KLRC3, SOX13, SSTR5, OR2F1, NUS1P3, CHRNA4, SVEP1, TGFB1I1, PLPPR3, ZNF613, CD247, EHD1, ZXDC,
TAOK2, DELE1, CACNA1B, PHLDB1, CHD3, CASQ2, RSBN1, RPL27, PPIAL4A, UCP1, PDGFD, LLPH, MON1B, CHRNE, ETFDH, ENTREP2, RBM14, LINC01558, PLCB3, ANO2, MAP3K11, CORO2A, EFNB1, LZTS1, ZNF532,
SRD5A3, VRTN, IL15, LOC257152, CDK13, LCN1, GTF2F1, KIAA0586, NRAP, NDUFV2, LOXL3, FNBP1L, TCP1, EPPK1, TLE6, VAC14, REM1, H4C2, POM121L2, TYMP, PIK3C3, COQ8A, MLLT3, CASP5, OCEL1,
VGLL1, FLJ20712, NTN3, REX1BD, HHLA2, FAM186A, RPL36, KRABD4, PCDHB6, KDM4A, VAV2, DDX28, ZNF76, IHH, FZD4, AGAP2, IRGC, TFEC, ST8SIA3, ADNP2, LZTR1, MIF, ZNF771, DNPEP, EML3,
RARB, APOM, ARHGAP11A, CELA3A, HCFC1R1, GIMAP5, MAP3K10, PDCD2, TRIM15, ABHD6, SLC39A9, HIGD1B, LOC57399, BEST2, SMAP1, PRDM14, NPR3, ERN1, FBXO22, TMSB4Y, GABRA3, OVOL2, DCLRE1B, TRIM27, SLC25A11,
GCKR, NCOA1, IFNA6, CDC42EP2, TLL1, PLA2G2D, NOP14-AS1, GPLD1, SLC6A2, DIS3, ZNF444, EXTL1, CACNA1E, PFDN1, PDZD7, CIDEA, MYOM1, ZNF556, DRICH1, DOC2B, RAB20, JPH2, LOC400084, HSD17B11, GP6,
FNDC8, TSHZ2, ZNF668, SLC22A7, TRIM31, LGALS14, CORO7, CACTIN, PKNOX1, ALPI, MTRF1, PRMT1, IL33, SYNGR3, DZANK1, GEMIN7, CGGBP1, CSF1, PRKCQ, LATS1, DNAH3, VPS4B, AURKA, FHIP2B, HES2

Down-regulated or lower (300):
ABCA3, ABCE1, ABCF2, ABHD17B, ACTG1, ADAM19, ADAM20, ADCYAP1R1, ADIPOR1, ADRB3, AGA, AGFG2, AHI1, AHSP, AIRIM, AKAP6, AMH, ANKHD1, ANKRD26, ANXA1, APOBEC1, APOBEC2, ARHGAP19, ASF1B, ATG101,
ATP2C2, ATP6V0A4, ATP7A, ATXN7L1, B3GAT3, BBS7, BCL2L1, BCOR, BIN2, BLMH, BORCS6, BRCC3, BUD31, C1orf159, CA10, CATR1, CCDC7, CCL11, CCNA2, CD27, CDK3, CDK7, CEP76, CFAP298, CFAP43,
CHIA, CLCC1, CLCNKB, COL6A1, COPS3, COPZ1, CPE, CTAGE11P, CTDSP2, CYB5R2, DDIT3, DIPK1A, DLG3, DOCK5, DRP2, DTNA, DTX2, EDC3, EDIL3, EDNRB, EMC1, EMC7, EML2, EXOSC2, FAF2,
FAM13A, FAM163A, FANCI, FASTKD2, FBXO4, FLG, FLOT2, FOXN1, FSHR, FUBP3, FUS, FXYD2, GDF15, GINS3, GIT2, GLMN, GNGT1, GP2, GPATCH3, GPR68, H2BC11, HABP4, HAGH, HAS2, HAUS5,
HNRNPL, HOXC8, HRAS, HS3ST1, HSPA8, IBSP, IFNGR2, IL36A, IL36G, ILRUN, INSIG1, ITGA10, IZUMO4, KCMF1, KCNK10, KCNMA1, KCNS1, KLF8, KLHL20, L3MBTL1, LIN37, LINC00342, LOC100288594, LRRC15, LRRC37BP1,
LYPLA2P1, LYRM9, MALT1, MAN1C1, MAP1A, MAP2K4, MAP3K1, MAP3K4, MBD1, MCM5, MEAF6, METAP1, MICU1, MICU2, MID2, MIS18A, MKRN3, MKRN7P, MLEC, MORC4, MRM2, MRPS34, MSH6, MVB12B, MYO6,
N4BP2L1, NAA16, NAGLU, NAIP, NCAPG2, NCOA3, NDUFA2, NECAP1, NELFA, NFE2L1, NISCH, NOC3L, NPAS3, NPLOC4, NPY2R, NR4A1, NRSN2, NUDT2, NUP155, OCLM, OGFOD2, OR1F2P, OR3A2, ORAI2, OXR1,
P2RY10, P2RY2, PACC1, PAFAH1B1, PAN2, PDE1C, PDE6C, PEX1, PHEX, PHF7, PIWIL2, PKP4, PLA2G3, PLOD1, PLXNB3, PNMA2, POLR1F, POLR2L, POLR3F, POU6F1, PRAMEF11, PRCP, PSAP, PSG1, PSMB5,
PSMD12, PSMD9, PTGER3, PTPRG, PUF60, RAB22A, RAB2A, RAB3A, RAB6B, RALGPS1, RAP1GDS1, RARG, RBM25, RCC1L, RECQL5, RFC2, RFPL2, RFX2, RGN, RHO, RNF41, RORA, ROS1, RPA1, RPA4,
RPL18, RPL7A, RPN1, RPS18, RRM1, RRP15, RTF1, RUFY2, RXYLT1, SACS, SCAPER, SCARB2, SEMA3E, SET, SETBP1, SGPL1, SLBP, SLC15A3, SLC36A1, SLC4A1AP, SLK, SMC2, SMC3, SMC4, SMR3A,
SRP19, STAMBPL1, STK39, SUV39H1, SYNJ2BP, SYTL2, TBC1D29P, TCF3, TFDP3, TIAM1, TM9SF3, TMEM127, TMEM8B, TMPRSS2, TMPRSS5, TNFRSF10D, TNK2, TOLLIP, TOM1, TOR1AIP1, TP53, TPK1, TPP1, TRAPPC2L, TRIP11,
TRPA1, TRPM6, TSPO2, TSSC4, TUBA1C, TUBA3C, UAP1L1, UBE2O, UBOX5, UNG, USP7, UTP20, VASH2, WDR1, WDR62, WSB2, WWOX, XIST, XPO4, ZDHHC13, ZMAT5, ZMYND8, ZNF282, ZNF407, ZNF609
